Organism: Homo sapiens
Source: Harmonizome dataset Tahoe Therapeutics Tahoe 100M Perturbation Atlas
Set type: drug perturbation
Association: gene-drug perturbation associations by differential expression of gene following drug perturbation
Measurement: gene expression by RNA-seq

Increased expression (100):
- FNDC3B (fibronectin type III domain containing 3B)
- SMAD3 (SMAD family member 3)
- NAV2 (neuron navigator 2)
- HIF1A (hypoxia inducible factor 1 subunit alpha)
- DCBLD2 (discoidin, CUB and LCCL domain containing 2)
- PPFIBP1 (PPFIB scaffold protein 1)
- ELL2 (elongation factor for RNA polymerase II 2)
- SOD2 (superoxide dismutase 2)
- ZEB2 (zinc finger E-box binding homeobox 2)
- OGA (O-GlcNAcase)
- OSMR (oncostatin M receptor)
- RAB27B (RAB27B, member RAS oncogene family)
- ATP13A3 (ATPase 13A3)
- RICTOR (RPTOR independent companion of MTOR complex 2)
- KMT2C (lysine methyltransferase 2C)
- CD44 (CD44 molecule (IN blood group))
- NPC1 (NPC intracellular cholesterol transporter 1)
- ADD3 (adducin 3)
- BMAL2 (basic helix-loop-helix ARNT like 2)
- SAMD4A (sterile alpha motif domain containing 4A)
- SIK3 (SIK family kinase 3)
- GPRC5A (G protein-coupled receptor class C group 5 member A)
- MAP4K4 (mitogen-activated protein kinase kinase kinase kinase 4)
- CTNND1 (catenin delta 1)
- BHLHE40 (basic helix-loop-helix family member e40)
- EFNA5 (ephrin A5)
- TFPI (tissue factor pathway inhibitor)
- AHR (aryl hydrocarbon receptor)
- ARHGAP5 (Rho GTPase activating protein 5)
- DPYSL3 (dihydropyrimidinase like 3)
- RBM39 (RNA binding motif protein 39)
- GALNT2 (polypeptide N-acetylgalactosaminyltransferase 2)
- ZFC3H1 (zinc finger C3H1-type containing)
- HIVEP2 (HIVEP zinc finger 2)
- RUNX1 (RUNX family transcription factor 1)
- AGFG1 (ArfGAP with FG repeats 1)
- PTPRM (protein tyrosine phosphatase receptor type M)
- WWTR1 (WW domain containing transcription regulator 1)
- GPAT3 (glycerol-3-phosphate acyltransferase 3)
- RUNX2 (RUNX family transcription factor 2)
- PALM2AKAP2 (PALM2 and AKAP2 fusion)
- CHD1 (chromodomain helicase DNA binding protein 1)
- SPRED1 (sprouty related EVH1 domain containing 1)
- LHFPL2 (LHFPL tetraspan subfamily member 2)
- TRIO (trio Rho guanine nucleotide exchange factor)
- KLF7 (KLF transcription factor 7)
- DAB2 (DAB adaptor protein 2)
- DSCAM (DS cell adhesion molecule)
- FHIP1A (FHF complex subunit HOOK interacting protein 1A)
- FBXL13 (F-box and leucine rich repeat protein 13)
- B4GALT5 (beta-1,4-galactosyltransferase 5)
- STK38L (serine/threonine kinase 38 like)
- PIP4K2A (phosphatidylinositol-5-phosphate 4-kinase type 2 alpha)
- CAB39 (calcium binding protein 39)
- PRELID2 (PRELI domain containing 2)
- PELI1 (pellino E3 ubiquitin protein ligase 1)
- UBA6 (ubiquitin like modifier activating enzyme 6)
- MYH9 (myosin heavy chain 9)
- RB1CC1 (RB1 inducible coiled-coil 1)
- MED13L (mediator complex subunit 13L)
- ARHGAP42 (Rho GTPase activating protein 42)
- CHIC2 (cysteine rich hydrophobic domain 2)
- HERC1 (HECT and RLD domain containing E3 ubiquitin protein ligase family member 1)
- ADAMTS14 (ADAM metallopeptidase with thrombospondin type 1 motif 14)
- NBAS (NBAS subunit of NRZ tethering complex)
- RASA2 (RAS p21 protein activator 2)
- MARCHF6 (membrane associated ring-CH-type finger 6)
- VWDE (von Willebrand factor D and EGF domains)
- DNMBP (dynamin binding protein)
- CAMK2D (calcium/calmodulin dependent protein kinase II delta)
- PDK3 (pyruvate dehydrogenase kinase 3)
- EPS8 (EGFR pathway substrate 8, signaling adaptor)
- IL1R1 (interleukin 1 receptor type 1)
- NEK7 (NIMA related kinase 7)
- ITGA2 (integrin subunit alpha 2)
- SIPA1L1 (signal induced proliferation associated 1 like 1)
- UBR5 (ubiquitin protein ligase E3 component n-recognin 5)
- TBC1D8 (TBC1 domain family member 8)
- DOCK4 (dedicator of cytokinesis 4)
- SPAG9 (sperm associated antigen 9)
- PHIP (PHIP subunit of CUL4-Ring ligase complex)
- RBMS1 (RNA binding motif single stranded interacting protein 1)
- TOP2B (DNA topoisomerase II beta)
- SLTM (SAFB like transcription modulator)
- ZEB1 (zinc finger E-box binding homeobox 1)
- DYNC1H1 (dynein cytoplasmic 1 heavy chain 1)
- KLF6 (KLF transcription factor 6)
- PCNX1 (pecanex 1)
- MAPK8 (mitogen-activated protein kinase 8)
- FRS2 (fibroblast growth factor receptor substrate 2)
- DHX15 (DEAH-box helicase 15)
- ITGB1 (integrin subunit beta 1)
- MYOF (myoferlin)
- USP47 (ubiquitin specific peptidase 47)
- CDK17 (cyclin dependent kinase 17)
- ABI1 (abl interactor 1)
- VPS54 (VPS54 subunit of GARP complex)
- FAM3C (FAM3 metabolism regulating signaling molecule C)
- OTUD7B (OTU deubiquitinase 7B)
- MAN2A1 (mannosidase alpha class 2A member 1)

Decreased expression (100):
VIM GAPDH TMSB10 IGFBP3 PDE4D CXCL8 FTL HSP90B1 CAMK1D P4HB STC1 PTMA FN1 B2M NRG1 DPYD RABGEF1 ITPR1 S100A6 RPLP1 SERPINE2 RPS19 CDH13 EIF1 RPS6
RPL35A TIMP1 HSPA5 GRB10 ZMYND8 TPT1 EGR1 TFPI2 RPS8 DDIT3 RAB1A ZFP36L1 BASP1 AKAP12 CANX LRRFIP1 MAML3 SCD LOC102724023 PABPC1 ENO1 RPL31 RPLP2 RPL36 NDRG1
HMGA1 AGAP1 RPS21 BTG1 LMAN1 MARCKS MT2A GFPT1 APBB2 PDIA3 PKM CD55 PTGS2 CUX1 RBPJ MSRB3 PITPNC1 CALU MEF2A S100A10 RPS13 RPS12 RPL32 IER3 ABCA1
RPL37A HM13 NAP1L1 FTH1 RPL34 LOX RPS29 CLMP LGALS1 MAP1LC3B RPL11 TMEM165 PAPPA COXFA4L3 IFI6 TTC3 ZNF609 MAGI2 VDAC1 RPS27 MRPS6 DIAPH2 LIMCH1 CDH2 CYP1B1

Gene set: Aspirin_NCI-H1792
Aspirin perturbation in NCI-H1792 cell line (Tahoe Therapeutics)
